# cyclobenzaprine-1332

Organism: Homo sapiens
Source: Harmonizome dataset CMAP Signatures of Differentially Expressed Genes for Small Molecules
Set type: small molecule perturbation
Association: gene-small molecule associations by differential expression of gene following small molecule perturbation
Measurement: gene expression by microarray

Increased expression (100):
ABCA1 ABCA2 ABCD1 ADAM23 ADAM8 ADGRA2 AEN AGPAT3 ANXA3 ASPSCR1 BAHCC1 BCL11A BTN3A1 BUB1 C1orf159 CAPN15 CCNT1 CEP290 CHMP6 COL4A2 COLQ CPQ CXCR2 CYP3A4 DBN1
DDX31 DMXL2 DUSP1 EMILIN2 EML3 EVA1B F13A1 FAAP100 FAS FCER2 FCMR GNG7 H2AC14 HEMK1 HEMK2 HGF HOMER3 HSPA4 IDH3G IFI6 IL24 INCENP JAG2 JMJD4 KAZALD1
LAMP5 LARP4B LRP3 LYL1 MAP2K4 MAPKAPK2 METTL1 MPZL1 MS4A6A NSD3 P2RY2 PARP16 PDZD7 PLCB3 PLSCR3 PMM2 POLR3G PPARD PPIP5K1 PPM1F PTAFR PTPA RIN3 SLC12A8 SLC19A1
SLC30A5 SMARCD1 SOS2 SPATA2L ST3GAL4 ST7 STAT5A TCN1 TDRD3 TERT TFEB TK2 TPCN1 TPD52L1 TRAIP TRMT61A UBOX5 USP36 VCAN VILL ZBTB44 ZNF202 ZNF224 ZNF254 ZNF783

Decreased expression (97):
- AAAS (aladin WD repeat nucleoporin)
- ABT1 (activator of basal transcription 1)
- ADA2 (adenosine deaminase 2)
- ADORA3 (adenosine A3 receptor)
- AGO4 (argonaute RISC component 4)
- ANKRD13C-DT (ANKRD13C divergent transcript)
- ANO10 (anoctamin 10)
- AP5S1 (adaptor related protein complex 5 subunit sigma 1)
- APH1B (aph-1B gamma-secretase subunit)
- ARMC7 (armadillo repeat containing 7)
- ASB13 (ankyrin repeat and SOCS box containing 13)
- ATAD2 (ATPase family AAA domain containing 2)
- BPI (bactericidal permeability increasing protein)
- BRIP1 (BRCA1 interacting DNA helicase 1)
- C21orf91 (chromosome 21 open reading frame 91)
- CBL (Cbl proto-oncogene)
- CCT6B (chaperonin containing TCP1 subunit 6B)
- CDADC1 (cytidine and dCMP deaminase domain containing 1)
- CDK3 (cyclin dependent kinase 3)
- CHMP1A (charged multivesicular body protein 1A)
- CHRNA5 (cholinergic receptor nicotinic alpha 5 subunit)
- CIRSR (corepressor of RBPJ and splicing regulator)
- CLCF1 (cardiotrophin like cytokine factor 1)
- CLSPN (claspin)
- CSAD (cysteine sulfinic acid decarboxylase)
- DBF4B (DBF4B-CDC7 kinase regulatory subunit)
- DGAT1 (diacylglycerol O-acyltransferase 1)
- DHX8 (DEAH-box helicase 8)
- DNMT3B (DNA methyltransferase 3 beta)
- DYRK3 (dual specificity tyrosine phosphorylation regulated kinase 3)
- EDC3 (enhancer of mRNA decapping 3)
- EMD (emerin)
- EML4 (EMAP like 4)
- EMSY (EMSY transcriptional repressor, BRCA2 interacting)
- FCGRT (Fc gamma receptor and transporter)
- FKBP9 (FKBP prolyl isomerase 9)
- FLCN (folliculin)
- GARRE1 (granule associated Rac and RHOG effector 1)
- GCH1 (GTP cyclohydrolase 1)
- GEMIN8 (gem nuclear organelle associated protein 8)
- GNL1 (G protein nucleolar 1)
- GPS1 (G protein pathway suppressor 1)
- GRINA (glutamate ionotropic receptor NMDA type subunit associated protein 1)
- GUSBP3 (GUSB pseudogene 3)
- H2AC11 (H2A clustered histone 11)
- H2BC10 (H2B clustered histone 10)
- HYAL3 (hyaluronidase 3)
- IFIT3 (interferon induced protein with tetratricopeptide repeats 3)
- IFT81 (intraflagellar transport 81)
- KLHL26 (kelch like family member 26)
- LRRK1 (leucine rich repeat kinase 1)
- LY6E (lymphocyte antigen 6 family member E)
- MBD5 (methyl-CpG binding domain protein 5)
- MED9 (mediator complex subunit 9)
- METTL22 (methyltransferase 22, Kin17 lysine)
- MICAL3 (microtubule associated monooxygenase, calponin and LIM domain containing 3)
- NABP2 (nucleic acid binding protein 2)
- NEU1 (neuraminidase 1)
- NHERF1 (NHERF family PDZ scaffold protein 1)
- NOL6 (nucleolar protein 6)
- NPFFR1 (neuropeptide FF receptor 1)
- NR1H2 (nuclear receptor subfamily 1 group H member 2)
- NUBP1 (NUBP iron-sulfur cluster assembly factor 1, cytosolic)
- PDLIM2 (PDZ and LIM domain 2)
- PGPEP1 (pyroglutamyl-peptidase I)
- PITPNM1 (phosphatidylinositol transfer protein membrane associated 1)
- PLA2G15 (phospholipase A2 group XV)
- PLS1 (plastin 1)
- PTGES2 (prostaglandin E synthase 2)
- RAB23 (RAB23, member RAS oncogene family)
- RAB4B (RAB4B, member RAS oncogene family)
- RNF122 (ring finger protein 122)
- RPL23AP32 (ribosomal protein L23a pseudogene 32)
- S1PR4 (sphingosine-1-phosphate receptor 4)
- SALL2 (spalt like transcription factor 2)
- SCD5 (stearoyl-CoA desaturase 5)
- SIDT1 (SID1 transmembrane family member 1)
- SKA1 (spindle and kinetochore associated complex subunit 1)
- SMA4
- STX5 (syntaxin 5)
- SYNJ2BP (synaptojanin 2 binding protein)
- TAOK1 (TAO kinase 1)
- TBX19 (T-box transcription factor 19)
- TCTN2 (tectonic family member 2)
- TLCD3A (TLC domain containing 3A)
- TLE5 (TLE family member 5, transcriptional modulator)
- TMUB2 (transmembrane and ubiquitin like domain containing 2)
- TNFRSF12A (TNF receptor superfamily member 12A)
- TPRA1 (transmembrane protein adipocyte associated 1)
- TXLNG (taxilin gamma)
- USB1 (U6 snRNA biogenesis phosphodiesterase 1)
- ZBTB3 (zinc finger and BTB domain containing 3)
- ZC3H3 (zinc finger CCCH-type containing 3)
- ZKSCAN3 (zinc finger with KRAB and SCAN domains 3)
- ZNF14 (zinc finger protein 14)
- ZNF665 (zinc finger protein 665)
- ZNF747 (zinc finger protein 747)
